Experiment: PRRX1 SIRNA BT549 HUMAN GSE79586 RNASEQ UP
Species: Homo sapiens
Database: ChEA3 benchmark signatures
Content: genes that go up after a single transcription factor is knocked out, knocked down or overexpressed (GEO study)

Genes (324):
ACSL3 ACTB ADAMTS12 ADGRL2 ADNP AGPAT5 AHDC1 ANKFY1 ANKRD52 ANTXR2 ANXA1 APLP1 APP ARCN1 ARF1 ARF3 ARHGDIA ARL6IP1 ARL8B ASS1 ATP1B3 ATP5F1E ATP6V0E1 ATP6V1B2 AVL9
B2M BCAP31 BGN CALM1 CALM2 CALU CAPZA1 CBX3 CCNI CD63 CDC25B CDC42 CDK6 CLIC1 CLSTN1 CLU COL15A1 COL1A2 COL3A1 COL5A1 COL5A2 COL6A1 COPA CRABP2 CTNNA1
CTNNB1 CTSA CTSD CXADR CYB5R3 CYP1B1 DCAF7 DCP2 DDOST DDX3X DDX6 DHCR24 DSP DSTN EEF1A1 EEF1G EEF2 EIF3E EIF3L EIF4A2 EIF4B EIF4G2 ELOVL5 ENTPD2 ENTPD4
EPHB4 ERGIC3 FAM20B FAT1 FDFT1 FNDC3A FTH1 G3BP2 GABARAP GAS1 GDI1 GDI2 GID8 GNAI2 GNB1 GNG11 GPR107 GPSM2 GRN GTF2I H1-0 H2AC6 H3-3A HDAC1 HDGF
HIPK3 HLA-C HMGB1 HMGCR HMGN2 HMOX1 HNRNPA0 HNRNPK HR HSP90B1 HSPA5 IGF2BP3 IGF2R ITGA6 JUND KATNAL1 KDELR2 KIF13A KIF1C LAMC1 LAMP1 LASP1 LDLR LMNB1 LY6E
MAPRE1 MARCHF6 MARCKS MARCKSL1 MATR3 MDK MFAP2 MGP MINK1 MKNK2 MMP2 MORF4L1 MSL1 MT-CO2 MT-CO3 MT-ND2 MT-ND3 MT2A MTPN MTRNR2L1 MTRNR2L12 MTRNR2L8 MYL6 NAP1L1 NFIX
NIBAN2 NPM1 NQO1 NR2F2 NUCKS1 OGA OLFM1 PABPC1 PAFAH1B1 PAFAH1B2 PBXIP1 PDIA6 PEG10 PIK3R1 PIP4K2B PITX1 PJA2 PLBD2 PLEC PLK2 PLXNA1 PNRC2 POLR1G PPDPF PPIA
PPP2R1A PRDX1 PRRC2B PTMA PTMS PTPRK PXDN PYGB RAB2A RACK1 RAD21 RAP2C RBFOX2 RDH10 RDX REEP3 RHOA RHOC RNASE3 RNF145 RNF38 RPL11 RPL13A RPL17 RPL18A
RPL22 RPL26 RPL27A RPL28 RPL3 RPL30 RPL31 RPL32 RPL34 RPL35A RPL37 RPL39 RPL4 RPL41 RPL5 RPL7 RPL7A RPL9 RPLP0 RPS10 RPS11 RPS14 RPS15A RPS18 RPS19
RPS20 RPS21 RPS25 RPS27 RPS27A RPS28 RPS29 RPS3 RPS3A RPS6 RPS7 RPS8 RRAGC RSL24D1 RYBP S100A10 S100A6 SARAF SBSPON SCARA5 SEC61A1 SEMA3C SEPTIN6 SEPTIN9 SERBP1
SERP1 SERPINH1 SET SFXN1 SH3BGRL3 SH3PXD2A SKI SLC25A21 SLC35A4 SLC44A2 SNN SNTB2 SOX4 SPARC SPON2 SQLE SREBF1 SREBF2 SRP9 SSRP1 ST13 STAG2 STMN1 STT3B SUB1
SUCO SURF4 SUSD2 TANC2 TAPBP TFAP2A THBS3 THY1 TIMP1 TIMP2 TMBIM6 TMEM59 TMSB4X TNC TOMM20 TPM3 TPP1 TPRG1L TPT1 TRAM1 TRAPPC1 TRIB1 TRPS1 TUBA1A TUBB2A
TUBB3 TUBB4B TUSC3 UBA52 UBC UBE2D3 UBE2R2 UBE2V1 UBE3C USP22 VAMP3 VIM WASF2 WDR82P1 WLS WNK1 YWHAB YWHAE YWHAG YWHAQ YWHAZ ZBTB5 ZNF217 ZNF532
